Organism: Homo sapiens
Source: Harmonizome dataset LINCS L1000 CMAP CRISPR Knockout Consensus Signatures
Set type: gene perturbation
Association: gene-gene associations by differential expression of gene A following perturbation of gene B
Measurement: gene expression by L1000 assay

Increased expression (250):
PUF60 LGALS4 CDH17 TSPAN8 CA2 CCNB1 KLK5 PFKP CLC SMAD3 RPS4Y1 AOC1 SI TCN1 F2RL1 OLFM4 GRN SCGB2A1 SLC12A2 MATN2 SULT1C2 PCNA SLC3A1 JCHAIN PAK1
SPINK1 SEMA6A SLC4A4 TM4SF20 CLIC5 REG3A PBLD GSPT2 HEPH WT1 MTMR11 ENPP2 CEACAM8 CASP10 MS4A3 CNDP2 ADAMTS5 EEF1D REG1A MGAM RNASE2 ANXA3 P2RY14 DAPK1 PCK1
ENPEP TPD52 CAPN3 QPCT NVL GATA6 GPR183 TYMS MME GULP1 PRKCA SLC75A1 PPP1R16B SCGB1D2 EIF1AY RSF1 TFF1 SPATA20 LGR5 FAM111A DMXL1 ITGAM ADO ALDOB INAVA
PRSS3 SCRIB FOXO1 DEGS1 SLC26A3 FA2H BOP1 MUC2 SACS PLAAT3 ST14 MTR SLC7A5 RBM26 VDAC1 ERBIN E2F2 CENPE NECTIN3 TNFAIP8 CTSG UGT2B17 RASSF2 TMEFF1 CTBP2
CPSF1 CD40 AGTR1 BANK1 NPIPB3 FOSL2 SLC39A4 LRRC2 KRT20 ACE2 NRIP1 PRKD1 PCLAF MAF PGF MSANTD2 DZIP1 VNN1 KLHL41 RGS1 FLNB PTGER4 MCM5 H2AX EGR2
HSD17B14 STON1 KLK6 DYNC1H1 GSDMB SLC18A1 SLC16A4 HGF SMC1A FOXG1 AREG ZEB2 REG1B PRG2 AHCY ENPP4 ATG2B KCTD12 TACC1 BHLHE41 CYP4F3 SLC7A1 ARL14 NOP56 ANGPT2
KLK7 FCGBP TIMM22 GINS1 PNLIPRP2 UBA6 OGT GAB2 MSL1 CD1D CHEK1 GPAA1 NES RNASE1 PLAGL1 PNMA2 TAC1 MCAM LDOC1 CLTB SCUBE2 MBOAT7 MCM2 IDH3B HSPD1
CD200 COLEC12 MICAL3 VEGFA ATP1B3 CFTR SRC MYH9 EDNRB CD69 CXCL11 ASPA DUSP6 HOXB7 ACKR4 SLC67A1 EFNB2 DIPK1A POF1B WDR6 MYRF CYC1 TCTA MCM6 OXTR
GOLGA8H CYFIP2 GTF2H2B PDGFD PDLIM5 BAZ2B HBEGF SST ADAT1 HAUS3 SPRED2 SLC3A2 ANXA13 ABCA8 NSG1 RAPGEF4 HSPA9 PTGDR HAS2 HEXB LGALS2 STK26 PPP3CA KDM6A ORC1
CLNS1A MTDH SELL MEP1A NR5A2 IVNS1ABP ABCG2 PPP1R9A UBA1 LAPTM4B EGR3 DDX42 SLC13A1 KCNN2 SALL1 GCG MMP8 DDX21 ITGA4 PRTN3 TPM2 CREB5 PLEK NOTCH1 MPPED2

Decreased expression (250):
TXNDC9, DLK1, S100A2, GLUL, HOPX, CLU, CFB, F3, KRT19, SERPINF1, SNAP25, KRT23, S100A8, SERPINA3, A2M, CSRP3, MGP, IGFBP5, C3, TMT1A, AKR1C2, KRT15, FBLN1, AGT, FGG,
SORBS2, TGM2, AKR1C1, HMGCS1, TMEM45A, EIF5A, MT1E, CEMIP, POLR2D, DHDDS, GPC3, COPS7A, IKBKE, OLFM1, RHOBTB3, AQP3, MMP7, SLPI, PPP1R3C, GTPBP8, GSTA4, BPIFA1, ROBO1, CNTN1, S100A9,
FST, COL2A1, CDC42, DNAJB9, SFTPD, SPTSSA, TIMP3, RBM3, ISG20, SERP1, MT1X, CD58, ASCL1, SFTPC, CACNA2D2, ITIH2, KRT17, CNN3, NTRK2, AHSG, C4BPA, SAA4, SPRR2B, LBH, ST6GAL1,
LIMCH1, STEAP3, SERPINE2, TNFAIP3, ORM1, AK4, PSMD10, NIBAN1, DHRS2, AFP, RAD23B, IGFBP4, SERPINA5, S100A7, NDRG2, SLC1A3, VAMP8, PCSK6, TAF15, IL7R, SCGB1A1, CD59, GPX1, APOC2, ABCA3,
CHRDL1, SERPIND1, C1S, EMP1, CIAO3, CHKB, NPTX2, MPC1, MFAP4, VTN, LPAR6, GPRC5A, PPP2R5E, LEPROT, KAZN, ELN, NRIP3, MGST3, UNC50, AK1, NUPR1, FGFBP1, SYT1, ASH2L, PGD,
NDFIP1, IDH2, DUSP1, PITPNC1, NEBL, LSM1, MAX, ISOC2, CSRP2, ARID4A, CETN2, WFDC2, CP, THBS4, PID1, ARHGEF3, TRH, CCNB2, NDUFB5, SPRR3, VRK3, VSNL1, MAOB, GPSM2, SERPING1,
SFRP4, BAX, MSMO1, DNAJC12, INSL3, CD9, NSG2, CHI3L2, KRT13, IFITM1, LMO3, MOCOS, WSB2, TM4SF1, ASGR1, CD52, NUAK1, SPRR1A, CYP2B6, PLAAT4, BMERB1, ABLIM1, RGS10, FXYD3, RHCG,
SCEL, CXCL8, TAGLN3, SDC2, COBL, SUB1, CRMP1, CALB2, LHFPL6, NDUFA6, PCLO, GLTP, KRAS, RHOB, TULP3, PEG10, PEX5, KRT5, RAC3, SUSD4, APOA2, HS2ST1, TNC, TRPS1, DUSP9,
ANGPTL8, IFT20, CDK14, MRPS18B, PCSK1, SLC6A14, IL1RN, SERPINB1, GRIA2, MAOA, COG2, FOXC1, ETHE1, OSMR, SOWAHC, DNAJC7, NNMT, MACROH2A2, ACTL6B, SIX1, RGCC, NFIC, OS9, HSD17B6, P2RX5,
LCN2, TGFA, PLPP3, HLA-C, BAMBI, UQCRH, ANXA6, ITGAE, PRPS1, CXCL1, KRT7, HAMP, STK39, NPTXR, MMP14, PLK1, DENND2B, DLST, MRPL40, HIRA, GNG11, RMND1, CST6, PRDX2, UNC45A

Gene list: NIM1K
NIM1 serine/threonine protein kinase (NCBI Entrez Gene Database, 167359)
Link: https://ncbi.nlm.nih.gov/gene/167359
